# Genes Up-Regulated In Pons Of 18 Week Old Atxn 1 154Q/2Q KI Mice Treated With ASO Vs Vehicle GSE114674

Organism: Mus musculus
Source: Enrichr library HDSigDB Mouse 2021
Set type: gene signatures collected for Huntington's disease research
Resource: https://www.hdinhd.org/

Genes (21):
- Cartpt (CART prepropeptide)
- Dchs2 (dachsous cadherin related 2)
- Dok6 (docking protein 6)
- Plpp3 (phospholipid phosphatase 3)
- Gpr26 (G protein-coupled receptor 26)
- Dcc (DCC netrin 1 receptor)
- Nectin1 (nectin cell adhesion molecule 1)
- Gpam (glycerol-3-phosphate acyltransferase, mitochondrial)
- Ncan (neurocan)
- Kif5a (kinesin family member 5A)
- Chrna7 (cholinergic receptor, nicotinic, alpha polypeptide 7)
- Slc6a6 (solute carrier family 6 (neurotransmitter transporter, taurine), member 6)
- Vip (vasoactive intestinal polypeptide)
- Nptx2 (neuronal pentraxin 2)
- Oprm1 (opioid receptor, mu 1)
- Ngef (neuronal guanine nucleotide exchange factor)
- Lix1 (limb and CNS expressed 1)
- Cntn5 (contactin 5)
- Tenm2 (teneurin transmembrane protein 2)
- Shc3 (src homology 2 domain-containing transforming protein C3)
- Fat3 (FAT atypical cadherin 3)

Study: GSE114674
